# BRD-A13133631_FLUOROMETHOLONE_HA1E_24.0_h_10.0_um

Organism: Homo sapiens
Source: Harmonizome dataset LINCS L1000 CMAP Signatures of Differentially Expressed Genes for Small Molecules
Set type: small molecule perturbation
Association: gene-small molecule associations by differential expression of gene following small molecule perturbation
Measurement: gene expression by L1000 assay

Increased expression (39):
- DNAJA3 (DnaJ heat shock protein family (Hsp40) member A3)
- ADA (adenosine deaminase)
- ATF3 (activating transcription factor 3)
- 1060P11.3
- ADM (adrenomedullin)
- EZR (ezrin)
- CITED2 (Cbp/p300 interacting transactivator with ED-rich tail 2)
- MT1F (metallothionein 1F)
- MT1E (metallothionein 1E)
- ANXA1 (annexin A1)
- ANPEP (alanyl aminopeptidase, membrane)
- HACD1 (3-hydroxyacyl-CoA dehydratase 1)
- SRSF6 (serine and arginine rich splicing factor 6)
- TNFAIP3 (TNF alpha induced protein 3)
- VPS72 (vacuolar protein sorting 72 homolog)
- FAH (fumarylacetoacetate hydrolase)
- PFN2 (profilin 2)
- TSC22D3 (TSC22 domain family member 3)
- PLBD1 (phospholipase B domain containing 1)
- ABLIM1 (actin binding LIM protein 1)
- GRB7 (growth factor receptor bound protein 7)
- ZFAND5 (zinc finger AN1-type containing 5)
- GLUL (glutamate-ammonia ligase)
- S100A8 (S100 calcium binding protein A8)
- IL1R1 (interleukin 1 receptor type 1)
- NMU (neuromedin U)
- APBB2 (amyloid beta precursor protein binding family B member 2)
- KANK1 (KN motif and ankyrin repeat domains 1)
- TCF7L2 (transcription factor 7 like 2)
- SERPINE1 (serpin family E member 1)
- CPM (carboxypeptidase M)
- ZFP36L2 (ZFP36 like 2 zinc finger CCCH-type)
- NFKBIA (NFKB inhibitor alpha)
- SLC7A5 (solute carrier family 7 member 5)
- APOBEC3A (apolipoprotein B mRNA editing enzyme catalytic subunit 3A)
- TNFSF10 (TNF superfamily member 10)
- RGS2 (regulator of G protein signaling 2)
- COL11A1 (collagen type XI alpha 1 chain)
- MYOF (myoferlin)

Decreased expression (55):
GNG11, SERPINI1, GALNT3, SPINT2, TPPP3, GEM, HOMER1, RHOBTB3, FXYD3, ESR1, ADAMTS1, IGFBP5, FAM111A, SH3YL1, NT5E, DCLK1, E2F2, TCN1, PRKCB, DUSP4, PARM1, TFF3, TFPI, MARCKSL1, NTRK2,
GULP1, CYBRD1, H2BC8, TMEM158, TFF1, ETV1, PTN, LEF1, PHYH, FLRT2, MAF, STC1, OLFM4, IGFBP3, SORD, PRSS2, SLC25A46, FOLH1, EGR3, RNF128, SLC27A2, PHLDA2, COBL, CCND2, NPDC1,
SFN, HBEGF, F2RL1, KRT19, HES1
